Set: CPC002 HA1E 24H-u-0126-10.0
Species: Homo sapiens
Database: Enrichr library LINCS L1000 Chem Pert
Set type: genes differentially expressed after treatment with a drug or compound
Resource: https://clue.io/

Up-regulated or higher (147):
- ZFAND5 (zinc finger AN1-type containing 5)
- ARHGEF12 (Rho guanine nucleotide exchange factor 12)
- PCBD1 (pterin-4 alpha-carbinolamine dehydratase 1)
- DPT (dermatopontin)
- TNFRSF9 (TNF receptor superfamily member 9)
- PSG3 (pregnancy specific beta-1-glycoprotein 3)
- NR4A3 (nuclear receptor subfamily 4 group A member 3)
- RPAIN (RPA interacting protein)
- CTNNAL1 (catenin alpha like 1)
- CEP76 (centrosomal protein 76)
- TBC1D1 (TBC1 domain family member 1)
- GPATCH8 (G-patch domain containing 8)
- MLEC (malectin)
- MARS1 (methionyl-tRNA synthetase 1)
- ETS1 (ETS proto-oncogene 1, transcription factor)
- NFATC3 (nuclear factor of activated T cells 3)
- NPTN (neuroplastin)
- NRG1 (neuregulin 1)
- CMAS (cytidine monophosphate N-acetylneuraminic acid synthetase)
- MPP3 (MAGUK p55 scaffold protein 3)
- DCAF11 (DDB1 and CUL4 associated factor 11)
- CDC42EP1 (CDC42 effector protein 1)
- NPAS2 (neuronal PAS domain protein 2)
- ID4 (inhibitor of DNA binding 4)
- OGT (O-linked N-acetylglucosamine (GlcNAc) transferase)
- PRPF4 (pre-mRNA splicing tri-snRNP complex factor PRPF4)
- ITGB1BP1 (integrin subunit beta 1 binding protein 1)
- NOP14-AS1 (NOP14 antisense RNA 1)
- GGTLC1 (gamma-glutamyltransferase light chain 1)
- SIGLEC8 (sialic acid binding Ig like lectin 8)
- KCNJ5 (potassium inwardly rectifying channel subfamily J member 5)
- KCNS1 (potassium voltage-gated channel modifier subfamily S member 1)
- DIPK2B (divergent protein kinase domain 2B)
- MACIR (macrophage immunometabolism regulator)
- DNTTIP2 (deoxynucleotidyltransferase terminal interacting protein 2)
- FASTKD5 (FASTK mitochondrial RNA regulator 5)
- MAT2A (methionine adenosyltransferase 2A)
- IGFALS (insulin like growth factor binding protein acid labile subunit)
- SYNRG (synergin gamma)
- SLC27A3 (solute carrier family 27 member 3)
- IDUA (alpha-L-iduronidase)
- P2RY13 (purinergic receptor P2Y13)
- PNP (purine nucleoside phosphorylase)
- MAB21L1 (mab-21 like 1)
- IDH3B (isocitrate dehydrogenase (NAD(+)) 3 non-catalytic subunit beta)
- CNOT1 (CCR4-NOT transcription complex subunit 1)
- TXNRD1 (thioredoxin reductase 1)
- EID1 (EP300 interacting inhibitor of differentiation 1)
- HLA-DRA (major histocompatibility complex, class II, DR alpha)
- NR4A2 (nuclear receptor subfamily 4 group A member 2)
- ITSN1 (intersectin 1)
- PATJ (PATJ crumbs cell polarity complex component)
- AP2B1 (adaptor related protein complex 2 subunit beta 1)
- ARMC6 (armadillo repeat containing 6)
- PKLR (pyruvate kinase L/R)
- KCNJ14 (potassium inwardly rectifying channel subfamily J member 14)
- TRAPPC6A (trafficking protein particle complex subunit 6A)
- KRT6A (keratin 6A)
- ITPR1 (inositol 1,4,5-trisphosphate receptor type 1)
- MFNG (MFNG O-fucosylpeptide 3-beta-N-acetylglucosaminyltransferase)
- PTMA (prothymosin alpha)
- WASHC3 (WASH complex subunit 3)
- TADA3 (transcriptional adaptor 3)
- MAPK14 (mitogen-activated protein kinase 14)
- KCNJ13 (potassium inwardly rectifying channel subfamily J member 13)
- PRPF18 (pre-mRNA processing factor 18)
- ZNF33B (zinc finger protein 33B)
- DNMT1 (DNA methyltransferase 1)
- CBLL1 (Cbl proto-oncogene like 1)
- HTR5A (5-hydroxytryptamine receptor 5A)
- IL16 (interleukin 16)
- ADRA1A (adrenoceptor alpha 1A)
- TGFBR2 (transforming growth factor beta receptor 2)
- PRR14 (proline rich 14)
- XPO6 (exportin 6)
- SPICE1 (spindle and centriole associated protein 1)
- CCND2 (cyclin D2)
- TIMP3 (TIMP metallopeptidase inhibitor 3)
- HSPG2 (heparan sulfate proteoglycan 2)
- ELOVL6 (ELOVL fatty acid elongase 6)
- CYP2E1 (cytochrome P450 family 2 subfamily E member 1)
- KCND3 (potassium voltage-gated channel subfamily D member 3)
- PHC1 (polyhomeotic homolog 1)
- CPD (carboxypeptidase D)
- HUS1 (HUS1 checkpoint clamp component)
- LMO4 (LIM domain only 4)
- ACSF2 (acyl-CoA synthetase family member 2)
- AAK1 (AP2 associated kinase 1)
- PDE4DIP (phosphodiesterase 4D interacting protein)
- IFT81 (intraflagellar transport 81)
- ATF1 (activating transcription factor 1)
- ZCCHC24 (zinc finger CCHC-type containing 24)
- IQCH (IQ motif containing H)
- TAPBPL (TAP binding protein like)
- FAM182B (family with sequence similarity 182 member B)
- CXCR5 (C-X-C motif chemokine receptor 5)
- GABPB1 (GA binding protein transcription factor subunit beta 1)
- CDV3 (CDV3 homolog)
- ST8SIA2 (ST8 alpha-N-acetyl-neuraminide alpha-2,8-sialyltransferase 2)
- UBR7 (ubiquitin protein ligase E3 component n-recognin 7)
- APMAP (adipocyte plasma membrane associated protein)
- HNRNPH3 (heterogeneous nuclear ribonucleoprotein H3)
- ETF1 (eukaryotic translation termination factor 1)
- KATNA1 (katanin catalytic subunit A1)
- KDM4A (lysine demethylase 4A)
- ZNF493 (zinc finger protein 493)
- IFNAR1 (interferon alpha and beta receptor subunit 1)
- SNX11 (sorting nexin 11)
- LIMCH1 (LIM and calponin homology domains 1)
- ENPP1 (ectonucleotide pyrophosphatase/phosphodiesterase 1)
- ITGA2B (integrin subunit alpha 2b)
- KIAA0894
- TJAP1 (tight junction associated protein 1)
- NRXN2 (neurexin 2)
- MOG (myelin oligodendrocyte glycoprotein)
- YIPF1 (Yip1 domain family member 1)
- PLCE1 (phospholipase C epsilon 1)
- ITM2B (integral membrane protein 2B)
- XPNPEP1 (X-prolyl aminopeptidase 1)
- ABCB6 (ATP binding cassette subfamily B member 6 (LAN blood group))
- CNPPD1 (cyclin Pas1/PHO80 domain containing 1)
- CDC14B (cell division cycle 14B)
- PAX4 (paired box 4)
- IGHMBP2 (immunoglobulin mu DNA binding protein 2)
- NR3C1 (nuclear receptor subfamily 3 group C member 1)
- BRD3OS (BRD3 opposite strand)
- TAF6 (TATA-box binding protein associated factor 6)
- PCNA (proliferating cell nuclear antigen)
- HEXB (hexosaminidase subunit beta)
- NPRL3 (NPR3 like, GATOR1 complex subunit)
- ZBTB24 (zinc finger and BTB domain containing 24)
- NPDC1 (neural proliferation, differentiation and control 1)
- KCNA2 (potassium voltage-gated channel subfamily A member 2)
- HUNK (hormonally up-regulated Neu-associated kinase)
- TLE4 (TLE family member 4, transcriptional corepressor)
- GPR161 (G protein-coupled receptor 161)
- IGHM (immunoglobulin heavy constant mu)
- TCP11L1 (t-complex 11 like 1)
- PPIA (peptidylprolyl isomerase A)
- PLEKHH3 (pleckstrin homology, MyTH4 and FERM domain containing H3)
- PSMD10 (proteasome 26S subunit, non-ATPase 10)
- WSB1 (WD repeat and SOCS box containing 1)
- SOS2 (SOS Ras/Rho guanine nucleotide exchange factor 2)
- TOMM34 (translocase of outer mitochondrial membrane 34)
- FOXM1 (forkhead box M1)
- TAF9B (TATA-box binding protein associated factor 9b)
- PLPBP (pyridoxal phosphate binding protein)

Down-regulated or lower (79):
- ADCY2 (adenylate cyclase 2)
- SPX (spexin hormone)
- DOCK5 (dedicator of cytokinesis 5)
- ACRV1 (acrosomal vesicle protein 1)
- CDK5RAP3 (CDK5 regulatory subunit associated protein 3)
- ATP8A1 (ATPase phospholipid transporting 8A1)
- BLOC1S1 (biogenesis of lysosomal organelles complex 1 subunit 1)
- DENR (density regulated re-initiation and release factor)
- GH1 (growth hormone 1)
- C3 (complement C3)
- SSBP2 (single stranded DNA binding protein 2)
- FKBP8 (FKBP prolyl isomerase 8)
- COL1A1 (collagen type I alpha 1 chain)
- CACNB1 (calcium voltage-gated channel auxiliary subunit beta 1)
- CSTF1 (cleavage stimulation factor subunit 1)
- BLNK (B cell linker)
- CYP2A7 (cytochrome P450 family 2 subfamily A member 7)
- CSH1 (chorionic somatomammotropin hormone 1)
- CER1 (cerberus 1, DAN family BMP antagonist)
- DSCR4 (Down syndrome critical region 4)
- DNAAF2 (dynein axonemal assembly factor 2)
- CPS1-IT1 (CPS1 intronic transcript 1)
- CHD4 (chromodomain helicase DNA binding protein 4)
- TNFRSF4 (TNF receptor superfamily member 4)
- ALPK3 (alpha kinase 3)
- CPS1 (carbamoyl-phosphate synthase 1)
- EDNRB (endothelin receptor type B)
- CDC37 (cell division cycle 37, HSP90 cochaperone)
- GTF3C2 (general transcription factor IIIC subunit 2)
- EXOC3 (exocyst complex component 3)
- CDC14A (cell division cycle 14A)
- EHD1 (EH domain containing 1)
- QTMAN (queuosine-tRNA mannosyltransferase)
- ARF1 (ARF GTPase 1)
- BTC (betacellulin)
- GATA3 (GATA binding protein 3)
- CENPM (centromere protein M)
- DEPDC5 (DEP domain containing 5, GATOR1 subcomplex subunit)
- AGAP2 (ArfGAP with GTPase domain, ankyrin repeat and PH domain 2)
- ARHGAP25 (Rho GTPase activating protein 25)
- CD6 (CD6 molecule)
- REX1BD (required for excision 1-B domain containing)
- UFM1 (ubiquitin fold modifier 1)
- FAM215A (family with sequence similarity 215 member A)
- GOLGB1 (golgin B1)
- HCN2 (hyperpolarization activated cyclic nucleotide gated potassium and sodium channel 2)
- CDH2 (cadherin 2)
- CASP2 (caspase 2)
- CPSF1 (cleavage and polyadenylation specific factor 1)
- ALPL (alkaline phosphatase, biomineralization associated)
- ABHD5 (abhydrolase domain containing 5, lysophosphatidic acid acyltransferase)
- ILK (integrin linked kinase)
- HCG4 (HLA complex group 4)
- FST (follistatin)
- RFC2 (replication factor C subunit 2)
- ANO10 (anoctamin 10)
- CEP83 (centrosomal protein 83)
- CYTL1 (cytokine like 1)
- ACAT1 (acetyl-CoA acetyltransferase 1)
- ESRRA (estrogen related receptor alpha)
- EHMT1 (euchromatic histone lysine methyltransferase 1)
- CHD7 (chromodomain helicase DNA binding protein 7)
- DHRS2 (dehydrogenase/reductase 2)
- BABAM2 (BRISC and BRCA1 A complex member 2)
- RAI14 (retinoic acid induced 14)
- DKK3 (dickkopf Wnt signaling pathway inhibitor 3)
- GGA1 (golgi associated, gamma adaptin ear containing, ARF binding protein 1)
- DNAL4 (dynein axonemal light chain 4)
- HLA-DMA (major histocompatibility complex, class II, DM alpha)
- CCL5 (C-C motif chemokine ligand 5)
- HADHB (hydroxyacyl-CoA dehydrogenase trifunctional multienzyme complex subunit beta)
- PPP1R17 (protein phosphatase 1 regulatory subunit 17)
- FAM163A (family with sequence similarity 163 member A)
- CLDN7 (claudin 7)
- AKR1C1 (aldo-keto reductase family 1 member C1)
- NTRK2 (neurotrophic receptor tyrosine kinase 2)
- PGCKA1 (PDCD10 and GCKIII kinases associated 1)
- CFLAR (CASP8 and FADD like apoptosis regulator)
- ATP4A (ATPase H+/K+ transporting subunit alpha)
